Organism: Mus musculus
Source: Enrichr library Drug Perturbations from GEO 2014 (part 1 of 2)
Set type: genes differentially expressed after treatment with a drug or compound
Resource: http://www.ncbi.nlm.nih.gov/geo/

Up-regulated or higher (3928):
Arpc4, Sgcd, Acap2, Arhgef40, Npm2, Krcc1, Tmem223, Wnt4, A230057D06Rik, Myct1, Cryab, Cftr, Cnpy3, Bbc3, Ehmt1, Sox11, Gne, Ddx56, Tnfrsf4, Oxct2a, Pkib, Rrp7a, Klk10, Cbx6, Naglu,
Camta2, Tdrd6, Nlrp9b, Zic3, Rangap1, Atad3a, Ctnnal1, Lhx8, Bag4, Dazap1, Plcb4, Adamts10, Ctns, Cntln, Uggt2, Amacr, Vpreb1a, Spata2l, LOC100910156, Nedd8, FLJ41993, Adamts5, Senp6, RGD1559891, Tcf4,
Mtrex, Zfp358, Kctd4, Ugt1a7c, Pnp, Clcn7, Pgm2l1, Timcc, Esyt2, Nsd3, Immt, 1700066M21Rik, Utp4, Cfap57, Pum1, Igf2r, Hdgf, Pop5, Ca5b, Slc6a4, Klri2, CG13008, Spag1, Pcgf2, 1700065O20Rik,
Rnf150, Lrrc42, Rab1b, Tex14, FOSR, Abhd14a, Ahi1, D030028M11Rik, Snhg5, Suds3, ARGG, CTRB2, Usp24, Ccdc171, Ebna1bp2, Parg, OS12G0133100, Prl8a1, Fbxl12, Ranbp3, Sltm, Katnb1, LP_2246, D930030F02Rik, Alkbh1,
Flt3, Vbp1, Ptpn18, Ccnjl, Flt1, Anxa7, Ngfr, Mtmr2, Abcc3, Chst14, Hoxa3, Cplx4, Sh3glb1, Itprid2, 1110065P20Rik, OS04G0405100, Dlk2, Unc5a, Crat, CD99P1, Hes2, Adam32, ADSS, Tmem216, Guca2b,
Col5a1, Klk13, Ash1l, BC004728, Ss18, Eif3g, Slc22a6, Med20, Eif4a2, CG3517, Brix1, Hpcal1, Prep, Slc25a11, Chaf1a, LOC341912, Snrpd2, Tfdp1, Fhdc1, ZNF599, OS01G0944200, LOC100506157, Slc33a2, Ist1, C6ORF113,
Krt75, 4930522P08Rik, Cdh23, Nipsnap3b, Mex3d, Tmem185a, Zfand6, Clint1, CYP4A11, Cdk12, CCL13, Taok3, Lrsam1, Bpnt1, Lsm11, Dynll1, Rras2, Creg1, Ddx41, Yipf4, Rasa1, Zxda, Uchl5, Gorasp2, Epha6,
Asxl1, Cenpw, Tmbim6, Chchd3, Smo, Oga, Ldlrad4, Trmt2a, Zfp652, Egfem1, Lgals8, Nolc1, Fitm2, Tsc2, OS09G0506900, Itgb1, Ccnc, Capn7, Ap1ar, PPIEL, Zfp568, 1810058N15Rik, Gpx3, Dtna, Mxd1,
Nck2, Zfp668, AI462493, Sdhaf2, Chil4, Sst, C12ORF50, Ctag2, Glt8d1, Prss33, Iho1, Tcp1, Usp9x, Gorab, Cd200, Hnf4g, Bri3bp, LOC339803, Golga3, Samd7, Tomm34, Eif3e, Vegfb, Ehmt2, Nudt19,
Gm11175, Spg11, Atad5, Osr1, Ccl20, Cavin1, Riok2, Otub2, FLJ45055, Aamdc, Nck1, Mpst, GM2701, Lin7a, Rnf14, Tbc1d8b, Actr1b, Pi4kb, Gpd2, Ccn5, Septin2, Dnajc7, BC031853, Vps37b, Styxl2,
MT1X, Bysl, OS06G0671900, Eif2ak2, Eya2, Sec23b, Zfp516, Rnf167, LP_2914, Snhg18, Jph3, Rd3, Rpl7a, Ifrd2, Tmem62, Tgfb1i1, Trim61, Nub1, Pogz, Slc39a10, Rps3a1, Hjurp, Smim24, Lgalsl, Mmp9,
RGD1562409, Dlat, Krtap13-21, Prdm11, Stag2, Dpm3, Micall2, Kcns1, Lrrc43, Crtc1, Ddb2, Kdm5c, Bnc2, Irx2, PZSVS2GP1, YGFX, C1qtnf5, Cd9, ZNF581, EIF3IP1, H2bc3, S1pr4, Eif4g3, Sema6b, Cfap144,
KRT18P2, JON99FII, Mapre1, Minpp1, CG14438, 5430427N15Rik, IGSF6-DREV1, Nudt3, Irf2bpl, Gtpbp10, LOC100506125, Fbxl2, Cfl2, Rbms1, P4htm, BC003940, Slc25a26, Tmem184c, Eno1, Rdh16, NAT5, Cdhr2, HUTG, Rack1, Tsen54,
Tmed9, Scamp5, Hmgn2, Timm50, Trim62, Stx6, Edil3, Tex21, Nxf1, Hgsnat, Marcks, Nsg1, Cr1l, Ndfip1, Hsh2d, Slfnl1, Acot9, Dscc1, Cpne1, 2210408F21Rik, Stom, Prrc2b, Sytl3, CG8949, Lrrk1,
Asah2, Ddx51, Akap8, Gjd3, Serpind1, Gpr18, C1ORF50, St6galnac2, Glis2, Idh1, Pdia5, Dnajc3, TIGD7, Ppat, Slc66a2, Hmgb3, Pdrg1, Clec11a, Drc2, NRFA, Igsf8, Bag3, Adissp, Kctd13, Ckmt1,
Fhad1, Abtb1, Skap2, Oaz1, Ppp1r11, Inip, Snx17, Tbrg1, Slc26a11, Tdpoz1, CG11357, Plk1, Gtpbp8, Hapstr1, Fth1, Nup35, Elf1, TAZ, Sesn3, Tmem200b, BC066107, Fus, Sprr2c-ps, Eef1e1, Rab5a,
CYDC, OS02G0246600, Dnajc17, Plxnb2, 4930562D21Rik, Rps27l, Asrgl1, Nqo1, OS01G0209200, Slc2a2, Il6st, Nat2, Morn4, Kctd9, Kcng1, Nek2, Zfp644, Apoh, Qdpr, Tom1, C1ORF97, Aen, Rab8a, Otud3, Tcf3,
COL21A1, Tsga10, OS01G0674500, Neb, Adsl, Csl, OLR288, Slf2, Krtap8-1, Mcph1, Ribc1, Ccdc63, Col4a3, Copb2, Capn11, Phf3, Six4, Cyp2c29, Tent2, Kif20a, Atp5pf, Zfp384, Spdl1, Aldh3a1, Fkbp10,
Kcnj16, Mllt10, Calr3, Nufip2, Irak1, Hsd17b12, GM1515, Tmem126b, C9ORF80, Mylk, Oxr1, Med12l, Slc12a2, Cldn18, D630022N01Rik, Tsfm, CG32613, Krt23, Kcne3, Gal3st2, Actr6, Unc79, Them6, Xrcc3, Trim14,
RGD1311037, LOC400099, Iqch, Hcfc1, CHOQ, Sestd1, OS12G0104700, Xtbd1, Msmb, Igh-V10, Cars2, Sft2d2, Zfp512, H2ac20, Star, Msrb1, Asns, Actr8, Neto1, Homez, LOC683077, Rab11a, Ndufab1, Klk4, Atp2a2,
Recql5, Psma3, Rsl1d1, Ecm1, U2af1, OS01G0185400, Ccs, Zbtb16, Hnrnpd, OR4X2, Atp8b4, Thoc5, Ccdc182, Trpc4ap, Pcsk9, Vps13d, Tarbp2, Xrcc1, Ywhab, Or8g26, Tex47, Etv5, TADA, Cyth2, Satb2,
AW146299, LOC100505622, Ptpn1, Sall3, Fam114a2, Atp8a1, MGC112830, Arpp19, Parm1, Snx4, Ostc, Slc25a5, Gabbr1, Tyr, Or10h1, Or9g4, Lepr, Hoxd1, Timp4, Sgta, Anks6, Crhr2, Capn9, SPEA, Vmn1r74,
Adamts3, Tex44, Npas1, Rpl10, Gpr108, Mtcl1, Ggta1, Arl8b, Or5p72, Ddx3x, Fblim1, Pfdn1, Stub1, 2810408A11Rik, MT1JP, H2-Q7, Cttnbp2nl, Mapk13, Ndufc2, Mtmr3, Gnaq, Meis2, LILRA3, Ss18l2, Csnk1a1,
Srsf10, Cnppd1, Mfap1a, AMTB, Slc26a1, F8a, Sstr5, Col4a1, Sem1, Esrp1, Atf2, Ces1f, Psd, Map4, Anxa11, OS01G0927900, Svbp, Rpe, Stat1, YAJB, Tle5, Mtus1, Elmo3, Atp2a3, Pmepa1,
Ndufs6, Ndrg1, Eif1ax, Teddm3, Dclk3, Nt5m, Xrcc2, Bcar3, Hydin, Ugt1a9, Eed, OS05G0164200, Slpi, Anapc2, Pwp1, RTP4_PREDICTED, ARHGEF18_PREDICTED, Fem1c, Prickle1, Pno1, 5730420F10Rik, Sh2b1, Odc1, Mapk14, Cyb5r4,
4930434F21Rik, Adgrf2, OS12G0596800, Or4c115, C20ORF132, Atp8b3, 4930445N18Rik, Ppcdc, Krtcap3, Sos2, Krt73, Dync2h1, Rttn, Mlf2, Sds, Ccn1, Icmt, Kdm3b, Armc8, Lrrfip2, Vwa5a, Adipor1, Bicd1, Troap, LOC434391,
Tmem184b, Npm3, Psmb1, Ccdc106, Pdcd5, Kifc1, CG7881, Eme2, LOC100502835, Irf2bp1, Thap11, LOC400129, Dkc1, Arrdc2, Scube3, Noc4l, Dmrt2, Sinhcaf, Slc25a4, C6ORF108, TERF1P, Usp26, LOC152286, MGC109145, Ust,
Neurog2, Krabd3, B230208H11Rik, Myl6, Nono, C20ORF26, Slc49a4, Mrpl36, C9ORF125, Arl1, LOC306766, Adgrl3, Mcur1, Zbtb9, Zfp981, FLJ35390, Gm16845, Mtcp1, ZNF181, Ifng, Nasp, Tspoap1, EGL, Scart1, Tnk1,
Atp6v0d1, Eps15, Smchd1, Pde12, ADH1B, Gfi1, FLJ13137, Cyp11b1, Ap1b1, Tmem121, Gem, Paqr7, Ipmk, C1ORF121, Tm4sf5, Got1l1, Fgd3, Hoxc6, Slx4ip, Gosr2, Zc3h7b, Pfkl, ZNRD1-AS1, Ncoa5, Tmeff2,
Samd15, DFD, Atxn7l1, Slc4a8, Ubn1, Hk1, Zyg11b, LOC26010, Rho, Dbr1, Vkorc1, Sgk2, OR7C2, S100g, CSW, Smarcad1, Cxxc4, Tmem134, OLR1051, Nod1, Arhgef2, APOBEC3C, Cdc14b, Or52j3, Pitpnc1,
St13, Slc4a1, Cilk1, Pin4, Stradb, Lrp2bp, 4930544L04Rik, C17ORF42, Scrn3, AN8704.2, 5830417I10Rik, E4f1, YLBG, Pdcd11, Lrba, Gsdmd, Cenph, Spon2, Fgfbp1, Arid4b, Krt8, Gjb3, H2ac25, Fam25a, Rdh14,
Vamp1, 5530601H04Rik, Ereg, DHC36C, Rmdn1, Ebag9, Pard6g, Bltp1, Socs5, Furin, Elmo2, Antkmt, Bmper, Rpl18, Nmnat1, Cntf, Abcb10, Abi2, Pml, Lrp10, OLR539, Cyp24a1, TOP1P2, Nol11, Pik3r3,
Crabp2, Tnxb, Samd4b, Srsf11, Il2, Acss1, CG12071, LOC253012, Il20, Fscb, MGC16121, Slc10a2, Nkx6-3, Stim2, SUR-8, Urgcp, Nup43, Ppp2cb, Ikzf2, Fgf2, 4921534E14Rik, Chd2, G3bp1, Crx, Kmt2e,
C15ORF29, D6Ertd439e, Cyp17a1, Arl4a, Hnrnpul1, B430316J06Rik, Mrps24, Zmym4, Maged1, Plscr1, LOC654433, Rpl39, Atp6v0b, Nudt1, Htatip2, Leprotl1, Taar1, Rfc2, Akr1c13, Lsm7, Bicd2, Prkg1, Odf1, C18ORF22, Dpysl5,
Gm10199, C1ORF54, 2310031A07Rik, Stc2, Tnfaip8l2, Plch2, Rubcn, Lin37, Vrk2, SLL0474, Trpc7, Trpm2, Ncor1, FLJ25715, Htt, Ahcyl1, Sdr9c7, Gabrb3, Or2b6, Stard3, Foxd3, Rsad2, Capstert, BC038286, Lamtor2, OS04G0486600,
Sult2a2, B4galt3, Maff, Olig1, Septin3, 4930556M19Rik, Sowaha, Maged2, LOC727916, Fut4, Chm, Utf1, Plagl2, Rbm4b, Pelp1, Grk3, Pde6a, LOC498525, Ints1, Ppp6r2, B4galt5, METN, Riok3, Gars1, Lancl2,
Neil2, Nqo2, Prr13, Dgkh, Itih3, Krt4, Elovl6, TDRD10, Ctnna1, MGC94780, Heatr5a, Spink1, AN6305.2, LOC687346, Tyk2, Txlng, Uroc1, Akap9, 4930479H17Rik, Acsf3, Msi2, Ywhae, CG6613, Smndc1, Ino80,
Naa15, Tinag, 2700049A03Rik, Psph, Krt5, AI848258, Azin1, Zmiz1, Actl10, Vkorc1l1, Trim25, OS12G0638700, Celsr2, Entpd6, Psmg1, CG5169, Emc3, Sf3b1, Hexb, Tigd5, Pomt1, Ago2, ZNF79, Tubb4a, Akirin2,
Otud5, Snx6, CG15067, Mycl, Mrpl14, E230025N22Rik, Usp27x, Cpsf3, Rps21, Plxna4, Dleu2, Brd4, STY2159, Etv1, C80581, Gns, Serpinb9, Shroom2, Txnl1, Ferry3, Barx2, Mcpt2, Diaph3, LP_1722, Jdp2,
LP_0170, C030011G24Rik, G0s2, H2af-ps2, Cd163, LP_3130, Igf1, Acaa1a, Purb, TNFRSF10C, Rpl12, Septin9, Irak4, Elf3, 2610202C22Rik, Gnao1, Eif1a, 1810014F10RIK, OS03G0183000, Usp37, Mir124a-1hg, Sh3bp5l, Pfkm, Fancg, Golga7,
Kcnk1, Eif4ebp2, Ppp1r12c, Tgfb1, Eif3i, IFNW1, Tmem9, Rab1a, Parp14, Cd300e, Otog, Ypel1, 1110015O18Rik, Pdik1l, Tmem98, OS11G0147500, Akt3, Fam219a, 2510009E07Rik, Bbx, Creb3, Ctnnd1, Chaf1b, MRT, LOC691853,
OS08G0324300, Cimap1d, Camk2b, Ube2d3, Insig1, Bmp2k, Isg20l2, Fstl3, Ewsr1, Nme4, S100a10, Dhx40, Tusc1, Hspbp1, Nipa1, Tcf20, Lztfl1, AN8706.2, Kctd5, Mtfr1l, Or5p76, Clic6, Sycp2, Mtmr12, Gigyf1,
OLR367, Gtse1, Ripk1, Daam1, ZNF137P, Ipo5, CG6283, POTB, Map3k12, Apool, Rxrb, C14ORF2, Echdc2, OS09G0103500, Rps25, Scamp3, Pdpr, Tlcd4, D10Ertd43e, Scn1a, Akap4, Rpf1, HSPA6, Gtf2i, Prelid3a,
Mfn1, Usp32, Stxbp1, Gria2, Ak7, Tmem51, Rpl30, Usf1, Pabpn1l, Mapkapk3, Itga5, Megf9, Chid1, Pigk, Cggbp1, Etohd2, KIAA1853, Inhba, HMG20B_PREDICTED, Rnf10, Cltrn, Bag6, Tecta, AI414108, Oc90,
Fau, Shmt1, Hspb6, Slc35g2, Cacna1c, AI837181, Ptgr1, Pawr, Lats2, Bdh1, Abr, Klkb1, Wnt2b, Gnasas1, Gpatch2l, Ucn, Hoxb6, CENPVP1, Itch, Anxa1, Tll1, Tspan15, Acot13, Becn1, Adgrg6,
Slit2, Gsdme, Glrx3, Hgf, CG33691, Fbxo31, OS07G0495900, Ppil6, Ube2d2a, Rdh19, C20ORF175, TMEM187, M6pr, Fbh1, Ash2l, Gast, Adrb1, OS06G0104200, Palmd, Poc5, Eif2a, FCGR1A, Tomm40l, SLC2A4RG, Suv39h2,
Tlr1, Lmln, Ccl5, Cdk7, Kdf1, Yars2, 3110018I06Rik, Esm1, VCX2, Pdxk, Exd2, Zfp329, Dpcd, Itgad, VLC, RGD1306625, Gpr12, LOC729506, Tgds, LOC499796, Ddx21, 2900086B20Rik, Stip1, Zdhhc18, AROD1,
Porcn, Abca3, Cdkn1b, ALPHA-EST1, PAGE1, Ism1, Phtf2, Blvra, Sult3a1, H3f3a, Mfge8, Npm1, Specc1, Nrf1, Insig2, Actr10, Raet1c, Spaca1, Ckap2l, Itpr1, Mro, Lmo7, Adam25, Fstl1, Cap2,
P2rx2, Crmp1, Pcdh19, Atp6v1b1, OS05G0472300, Tmem163, Appl1, Zfand2b, Mtfp1, RPI135, Mcu, Prr5, Ppp1r21, Prkd3, Fcrlb, Arl5c, Ppil4, Bcorl1, Ier3, Prkch, Tesmin, Hnrnpc, KIAA1333, Gtf2h4, Nptx2,
Fosb, Palld, Slc8a3, Syncrip, Prss53, Frzb, Cct2, Galnt4, Vwa3b, Vcam1, Erbb3, Nras, Slc38a2, 6030426L16Rik, Krt27, Akt2, Cnn1, Wsb1, DKFZP547J0410, Snupn, Ccn2, LOC680747, Mrpl35, Fyttd1, Gm9798,
Marveld3, Inppl1, Fiz1, Slfn4, Wbp2nl, Aqp5, Tbcb, Serpinh1, Brcc3, Prcp, Ddx17, Dctn3, Pgf, Slc27a4, Jup, Sct, Ctsz, Arhgef1, Arfrp1, Sema3a, Psmc3, Baz2b, Foxj3, 3830403N18Rik, Klrg2,
Acad9, Slc25a37, Map4k4, Mrpl18, Foxi1, Ttyh1, Adss1, MGC3032, Spag8, C17ORF75, Prmt6, Hapln2, Pgls, Ppm1m, Hyou1, Tcstv3, Nol4, Mrgprf, Fsd2, Acsm5, STH, Tlcd3b, 2310079G19Rik, Cnih3, Med26,
Hivep1, Glt6d1, Gzmc, Flrt2, Aldh1l1, Pltp, Abcc5, Mrpl42, Epg5, Ssxb2, Naa38, Baz1a, CG40374, Fbxo48, Ighg, Mgll, Rpl37a, Slc25a17, CG13539, Bcl6b, Gnpda2, Nek6, C130093G08Rik, Klrc1, C13ORF27,
STY2603, Slc35e4, Cd44, Krt18, Vapa, Auh, Serpina1a, Vrk3, Ceacam12, C10ORF137, Gpalpp1, 1500035N22Rik, Tapbp, Clmn, Nsrp1, Ap1m2, Cdcp1, Nup37, Amz2, Slc12a7, Calm2, Mela, Kmt5a, Tcf15, Alad,
Fkbp8, Rpl15, Tmed5, Smg5, Ugt3a2, Ngdn, Polr2c, Erlin1, Msc, Farsb, Tmbim4, Txndc9, Pcnt, TRPT1_PREDICTED, SKINTL, Smarcd3, C4ORF20, Lemd2, Fdxr, LOC283508, Mbd2, Npffr2, Lrrfip1, Rgs6, MX1P2,
Map3k10, Hdac9, Ccng2, Stt3a, Dpp7, Uqcr11, LOC100862287, TSF3, Mob1b, Bdkrb1, H2bc14, CG4616, Hmga1, LOC100041562, Nosip, Stk11, Crebzf, Slc46a2, ZNF404, Popdc2, Igsf11, Dusp12, Lypd3, Aldoa, CG17752,
Ergic1, Htr6, Pqbp1, Cd69, Hspa4l, Supt6, Ndufa9, Znfx1, Akap17b, Sez6l2, Slc26a10, Atp23, 2310016D03Rik, Retreg1, Fn1, Agtr1b, Khdc3, Ctdsp2, Gstp1, Cenpe, Bmp5, Atp5f1a, Rraga, Ptpn4, Gpd1,
Ripk2, FAM41C, Kcnj4, Dnajc19, ZNF324, Dnaaf19, Psmd8, Zswim6, 2010110K18Rik, Ppid, AW112037, Sord, Tnfrsf25, Vat1, LOC100507642, Acaa2, Zc3h3, ABCC13, Hps4, Irf1, Zfp553, Rpl35a, Sdhd, Pts, C19ORF52,
CG5955, Chmp1a, Flicr, Hba-a1, Igf2bp3, Tmc1, Tspan1, Il11ra1, Ghdc, Lrrc32, Cpeb4, Gabrp, Klk1b5, Fhip1a, Synrg, Ckb, Zkscan6, Klc2, Kidins220, Mxd4, 1700008P02Rik, Lhpp, Sorcs3, Rcl1, Slc16a1,
Prpf18, Scrib, Adam9, Gm57858, Cavin2, Bptf, Med1, Thra, Anxa8, ORF1, Spata32, Phc1, Fibin, Adgra3, Fam174a, Tet3, H2-T22, Samd10, Prom1, Rb1cc1, Cd70, Mmp15, Chchd1, Smg7, Cptp,
Vmn1r62, OS03G0269400, Ndufaf7, Atg5, Eogt, Hvcn1, Klhl24, Atp5pb, Ciz1, Uqcrb, Pgam1, PUNC, Calml4, Ostf1, FLGB, Csf1r, C14ORF145, Ppp1r42, SAW1, Ctf1, Csnk2a1, OS11G0667700, Rbm46, Tmx4, CG31550,
Nup50, Lyrm2, Galnt2, Syde2, Chl1, Tjp1, Txnl4a, Mdm2, Polr2e, Rps6ka2, SANO, Rfc4, Tial1, Tm9sf3, Smyd3, Adam28, Wnt11, Cckbr, Snrpd1, Scamp2, OS09G0541600, Klc1, Ces2g, Rps24, Tubgcp4,
H4c4, Mmp12, Mme, Plxdc2, Opa3, Kcnj2, Ap2b1, Hpse, Ufsp2, Ect2, Chsy1, Atp5mc2, Trpm4, XTP2, Zfp532, Tspyl5, 4930532G15Rik, Hmcn1, OS11G0672700, Ebf4, Gpr34, Abhd2, Polr2j, Tusc3, Ern2, OS05G0468500,
Sec24b, Atxn1l, Thoc6, Vnn3, LOC292069, Trex1, Ptf1a, Smarce1, Dapk3, Romo1, Wars1, Klf8, Rorc, Ska2, Fbxo2, Capn13, Or8h10, Hsp90ab1, Nr4a3, Ap1s2, Pdzd11, Itga2, Rab3b, Snx2, H2az2,
Dnmt1, Mocs1, Nr3c2, Ak4, Faf2, Allc, Denr, Aasdh, Rpain, Marveld2, Eif4b, Serpini2, Ccdc163, OS08G0517200, Mst1, LOC384106, Cdpf1, Errfi1, Cited2, SERPINB3, Rps17, Snx15, Slc39a6, Hmg20b, Pitpnm2,
Ces2c, Slc16a4, Rtn4, Gstk1, OS01G0159800, Hnrnpdl, Mlec, Parn, Stmn2, LOC339047, Adgrf1, Dhx37, Elavl1, Plk3, Sac3d1, Pax8, Gm19316, Ube2c, Mblac2, Slc35b3, TIGD1, GM20335, 4933436I20Rik, Sorbs2, Fibp,
Actl6a, Fam131a, D5Ertd798e, 2310081J21Rik, Usp44, Plbd1, Eif3d, Nap1l1, Tnfrsf13c, Fanca, OLR1401, Fignl1, Stpg1, Pip4k2b, Pelo, Gm6710, RGD1562658, CG13990, Zdhhc20, Garin2, Nfkbil1, Rps5, Kmt5c, LOC645638, Septin8,
Nsd2, Tert, Ets1, Atp1b2, Mlip, 3830408C21Rik, Zfp105, Npr1, Plag1, OLR337, Slc2a5, 2310034O05Rik, Hprt1, Supt7l, F2, Morc4, Dmd, C11ORF67, KIAA0484, Myh9, Rere, Rad1, OS03G0639600, Npdc1, Agbl5,
CES2, Atg12, Slc38a10, Vax2, Chrd, Intu, C5ar1, Tulp3, OS02G0246900, Or1p1c, Ranbp10, LOC727944, Cr2, Nudt15, C8ORF37, Gramd2b, Pld2, 1600012H06Rik, CG14615, Tmem186, Bzw2, Nkapl, HHT2, Apmap, Gm10209,
Phlda3, Rap2a, Cartpt, Nlgn3, Sprr3, Cpne2, Cep170b, Pxmp2, Fam110b, Ctsl, Crkl, 2310009B15Rik, Zfp316, Vasn, ZNF814, CG4911, Agbl4, Serpine1, Ykt6, HLA-B, Fam135a, RSB66, Loxl2, Myh15, Hypk,
Pcdh1, Bud31, Agmo, Rilpl1, Rbpms2, Col4a5, Prkg2, Plxnb3, Abcf1, Atxn2, Brd7, Tbx1, OS08G0465800, Nsdhl, Ttf2, OS07G0276000, Ankrd7, Dner, Parp11, Zfc3h1, Enam, Mb, Tmem41b, Nfat5, Arid5b,
Niban3, Epha10, Trappc9, Srl, OS04G0516900, Mrpl55, DNM1P35, Yeats4, Fnta, Golph3l, CG12378, Mbd6, PSG1, Timm10, Dhcr7, Macrod2, Zbtb48, Rdh10, Tmem230, Ppp1r1c, ZNF80, Zfp207, LOC100365504, Oxld1, Alox5,
Eri3, HIST1H2BD, Tnfrsf21, Ddi1, Rnf185, Pde4b, Wdpcp, Mat2a, Cdh26, Tgfb3, Gpsm2, Serpinf1, Psmd5, Usp4, Snrnp40, Comt, Dsc1, Gpbp1l1, Pdlim5, Rnf123, Sec22b, Naa35, Mtmr11, Prr15l, LOC730092,
Npc1, Cdca4, Pgk1, Kif3b, Sel1l3, Nob1, Lgals3bp, Cend1, Rcn3, Snapc2, Col3a1, Cgn, Nfia, CG12184, Zfp672, Rpl14, Tnfrsf19, CG7770, Srrt, Steap3, Dab2, UNQ2963, Ctxn1, Eif1ad15, Hspb3,
Zdhhc23, Gask1b, ZITB, Zbtb41, Canx, Fgf22, Slc45a3, Sfxn1, A930025A13Rik, Cuzd1, Csrp3, PGA3, Tmprss11a, Serinc1, Scfd1, Map3k7, Nudt21, Lpcat3, Lnx2, Pianp, Slc29a2, Srd5a2, Bop1, Or52z13, Mid1ip1,
Fubp1, Lrrc26, CG7197, Usp30, Or14a258, Zzz3, Spin4, Arhgap11a, AW011738, Evi5, D9Mgi32, KIAA2018, Hspa1l, Rpl4, C1ORF157, Rnf149, Cyp2j6, Sgpp2, Pycard, Ptprz1, OS10G0328700, Pxn, DHRS12, Psca, Elavl4,
F2rl3, Sit1, Cnga2, Lyn, Amer2, Hspa8, Cep152, Yipf3, Pigg, Wdhd1, Grin2a, C86544, Tyw3, Ppa2, Smad5, Pes1, Tinagl1, Pnn, Ipp, Dohh, Timm13, Dnpep, Macroh2a1, Aff4, Rbbp9,
Nkx2-9, Plekhb2, Nfx1, Rnf112, Nr5a2, Bcap29, St6galnac5, Saxo6, Rhoj, Gtpbp3, MGC16275, Fam76a, Mtln, Nbeal2, Cbln1, Rbm33, Fut8, Zbtb1, Fgf23, Fkbp3, Sardh, Ndfip2, Rbm19, Arhgap8, Ncapg2,
Prg3, Pde6g, Kpnb1, Pradc1, Igh-VX24, OS06G0627500, C6ORF70, Trim28, Oxgr1, Fam227a, Cthrc1, Gpatch2, Atp6v1d, Ndufs2, OS01G0918100, LOC283392, Txnrd2, PRKXP1, Abcb1b, Elavl2, Psmg3, LTO1, Arid2, Slc27a6, Gaa

Gene set: estradiol mus musculus gpl4134 gse23241 chdir
Study: GSE23241
